AC-40-PV46_1uM
Homo sapiens, Harmonizome dataset NIBR DRUG-seq U2OS MoA Box Gene Expression Profiles

Dose=1uM, 3-Dimethylcarbamoylmethyl-5-fluoro-1-naphthalen-1-ylmethyl-1H-indole-2-carboxylic acid, Known Chymase inhibitor targeting CMA1 (Novartis, 23582811)

Link: https://pubchem.ncbi.nlm.nih.gov/compound/23582811
Set type: drug perturbation
Association: gene-drug perturbation associations by differential expression of gene following drug perturbation
Measurement: gene expression by RNA-seq

Increased expression (6):
RHOG, PHPT1, LBHD1, GAPDH, C19orf33, PGLYRP2
